Experiment: NFE2L2 KO MOUSE GSE18344 CREEDSID GENE 960 DOWN
Species: Mus musculus (genes given as human orthologs)
Database: ChEA3 benchmark signatures
Content: genes that go down after a single transcription factor is knocked out, knocked down or overexpressed (GEO study)

Genes (197):
ABCB6, ABCC3, ACKR2, ACOX2, ACSM1, ADH1A, ADH7, ADORA1, AGRP, ALDH1L2, ALDH3A1, AMY1A, ANGPTL1, ANKRD66, AOX1, AP4M1, APLNR, ARSJ, BAIAP2L1, BBOF1, BLVRB, BPIFB1, CAMKK1, CBR1, CBR3,
CCL5, CD177, CD99, CHN2, CHST8, CLEC10A, CLEC11A, CLEC1B, CP, CPXM1, CREG1, CRELD1, CST7, CTHRC1, CWC22, CXCL10, CXCR6, CYB5A, CYP1B1, EFCAB10, EIF2AK4, EIF5A2, ENTPD5, ERC2, EVA1A,
FAM171B, FAM216B, FETUB, FGFBP1, FMO3, FPR1, GAP43, GBE1, GCLC, GCLM, GDF15, GDPD3, GGT1, GPR153, GPR34, GPX2, GRIA3, GSG1L, GSR, GSS, GSTA1, GSTA2, GSTA3, GSTA4, GSTM1,
GSTM2, GSTM3, GSTO1, GZMA, GZMB, H2BP2, HOXA5, HPCAL4, HTR2B, IGF1, IGFBP2, IL15, IL36G, ILDR2, IQUB, KCNN2, KIF7, KLHL42, KLRD1, KRT79, KRT85, KYAT3, LAYN, LYPD2, LYPD6B,
MAP4K2, MARCO, MCM6, ME1, MELK, MEST, MFAP5, MGST2, MMP12, MORN3, MRAP2, MT3, MTERF2, NCR1, NDUFAF5, NFE2L2, NKG7, NOL3, NPL, NQO1, NTF4, OLFML1, OSBPL10, OSGIN1, OTUB1,
PADI4, PAMR1, PCBD1, PGD, PGLYRP1, PIR, PLA2G4B, PON1, POP4, POPDC3, PPBP, PPP1R1B, PRDM8, PRF1, PRKCA, PSMC3IP, PTGFR, PTGR1, PTPRG, PXDC1, RAB15, RBM46, REEP6, RGL1, RNASEH2B,
RNF128, RO60, RRM2, RSPH1, SFT2D3, SH2D1A, SLC15A2, SLC25A12, SLC2A6, SLC40A1, SLC48A1, SLC5A12, SLC67A2, SLC6A15, SLC7A11, SLURP1, SMOC2, SORD, SRPX2, SRXN1, ST6GALNAC1, STEAP2, STMN2, SULT1D1P, SUSD2,
TBXAS1, TGIF1, TK1, TLCD2, TMEM117, TMEM14C, TMEM205, TMEM231, TMEM53, TMPRSS4, TRIL, TRIM68, TXNRD1, UCHL1, UGT1A10, URAHP, USP2, VEPH1, VNN1, WASF1, WNT5A, ZFP69
